RIPK3 knockdown 96h PC3
Homo sapiens, Enrichr library L1000 Kinase and GPCR Perturbations

Set type: genes differentially expressed after knockdown, knockout, mutation or overexpression of the named gene
Resource: https://clue.io/

Up-regulated or higher (300):
ACKR5, ADAMTS12, ADCY1, AGRP, AMPD3, ANKRD27, ANKRD6, ARL8B, ARSA, ATG101, ATN1, ATP10B, ATXN2L, AZIN1, B3GALT2, B3GALT5, B4GALNT1, BBS9, BNC1, BTN3A1, C3orf36, C6orf15, CACNB1, CALCR, CARS2,
CASP3, CCDC82, CCDC9, CDKL5, CELF1, CFDP1, CGGBP1, CNKSR1, CNTLN, COL5A3, COLEC10, COXFA4L2, CRIM1, CRMP1, CRYBG2, CSF1, CSNK1G1, CSTPP1, CYB5R3, CYP19A1, DAPK2, DAXX, DCAF4, DCAF8, DDX41,
DGKB, DGKZ, DKFZP434C153, DNAH6, DNMT3A, DOCK6, DOCK9, DRC11, DRD2, DRP2, DUSP21, EDN1, EFNB3, EHD2, ELL, ELSPBP1, EML3, ENTREP2, EPB41L1, EPHA3, EPS15L1, ERN1, ESM1, EXOC7, EYA2,
FAIM, FAM131B, FAM76A, FBXL18, FCMR, FGD2, FLT3LG, FMR1, FOXC2, FSCN1, FSD1, FTH1, G6PC2, GAB2, GAS8-AS1, GBF1, GBX1, GBX2, GHRH, GINS4, GJA4, GJB5, GNG4, GNL3L, GNL3LP1,
GPR12, GPR4, GPR6, GRM8, GSK3B, GTF3C2, GUCA1A, GUCY1A2, H3C11, H4C7, HADH, HAPLN2, HCFC1, HDAC9, HECW1, HERC6, HHLA1, HLA-DOA, HLA-DQB1, HLA-DRB1, HSF4, ICE1, IER3, IGKV1-5, IL12A,
IL12B, IL15RA, INHA, IQSEC1, IRF9, JPH2, KARS1, KAZN, KCNG1, KDM5A, KIF17, KIR2DL4, LDB1, LIMD2, LIN28A, LOC100131532, LOC100272228, LOC202181, LOC441204, LRP2, LRRC40, LRRK1, LRTM1, LY6G6D, MAML3,
MAP2K7, MAPK4, MARK4, MAU2, MAX, MC3R, MCCC1, MEAK7, MED12, MEGF8, METTL2B, MFAP1, MGC2889, MICOS10P1, MRPL9, MRTFA, MYL12B, MYL9, MYO7A, MYOC, MYOZ1, NANOG, NCAPD2, NCOA3, NCR2,
NDST4, NDUFAF5, NEUROG2, NF1, NIPBL, NOL7, NOP16, NOTCH1, NOTCH4, NPAP1, NR5A1, NUP54, OVOL2, P2RY4, PAFAH1B3, PAX3, PCDHGA8, PCP4, PDE2A, PDE5A, PDGFA, PDGFB, PDXDC1, PGM5, PHF21A,
PHLDB1, PLA2G1B, PLA2G2E, PLA2R1, PLP2, PPARD, PPP2R3A, PPP5C, PRDM14, PRKAR1B, PRKCI, PRKCQ, PRMT2IP, PRRG3, PSMF1, PTK2B, PUF60, RAD1, RAP1GAP, RARG, RASA2, RBM3, RBM42, RCVRN, RGS20,
RNLS, RPA4, RPIA, RPL3, RPL32, SDHA, SEC14L5, SEC24B, SELE, SEMA3E, SEMA6D, SH3GL1, SH3GL2, SHC3, SIN3B, SLC1A7, SLC2A6, SLC34A1, SLC7A2, SLCO1A2, SMG6, SMG7, SMNDC1, SNRK, SNX13,
SNX27, SNX6, SORCS3, SOX1, SP3P, SPG21, SPTBN5, SSBP2, SSPN, STAM, STARD5, TAB1, TAP2, TBX6, TCF20, TCP10L, TECTA, TERF1, THOC6, TIGAR, TIMM44, TJAP1, TMEM39B, TMEM74B, TNNT3,
TREML2, TRIB1, TRPC2, USP22, WNT16, WNT3, WRNIP1, WSCD2, YES1, ZBED4, ZC2HC1A, ZFP36, ZMYM3, ZNF133, ZNF154, ZNF195, ZNF212, ZNF248, ZNF334, ZNF337, ZNF345, ZNF460, ZNF74, ZNRF4, ZSWIM1

Down-regulated or lower (300):
WWOX, MOCS2, UBE3B, TRPV4, TOMM22, CNGB3, NAGLU, MPZL1, VPS45, ETFB, DDX46, CTNNAL1, BMPR1A, SLC11A2, DCUN1D4, ST3GAL2, CDC42, MTMR9, FANCG, PRMT3, NECTIN1, DHX29, BLVRA, SCARB2, CT55,
NDUFA9, BCKDHB, CYP3A5, PARPBP, MKI67, SYNGR2, PRIM1, PRPF31, PPP2R2D, H2AX, RDH5, PAXBP1, MIF, TBC1D19, RRM1, TRAF3, DGCR5, EGR4, RGS9, BMP8B, EIF2B1, MSL1, BLMH, RPA1, TASOR,
LOC100507619, GSS, WDR6, PIN1, DNASE1, EXOSC2, KCNK7, PRC1, NPHP4, TCF15, RALB, PCDHB13, PDCD5, FBXL15, PFN1, LOC440792, NEK4, PTCH2, PXMP2, SPCS3, NFX1, WASHC3, MRPS16, PCNT, FUS,
HIF3A, PRRC2B, MUC7, GNB5, SFXN1, DDX21, PRR5, TMEM243, TIMELESS, PRKAG1, SUV39H1, CAPN2, ZWINT, BIN3, GJA3, PIH1D1, CREB3L1, PPP2R3C, APPBP2, CXCR6, TRIM9, SPOUT1, ATXN3, NSD2, CREBZF,
RPP30, ERG28, FMO1, ASB13, YKT6, BMPR1B, LOC100507284, CCDC15, USP24, CAPRIN2, CDKN2A-AS1, ZBTB1, LDHB, SPATA20, SYNJ1, SEC23A, GLUD2, B4GALT7, FERMT1, GRK1, GPN3, PEX10, OGFOD2, SACS, TRBV10-2,
GLCE, CENPF, RPS6KC1, LANCL1, RCAN3, SOX30, BLZF1, CYP4F3, UBR7, GTF2H5, PCYOX1L, SUOX, EFL1, POLD4, FAM169A, ODAM, HOXB9, ME2, LARP4, PGM1, CDC45, GLOD4, C11ORF48, LRRFIP2, BLTP3B,
FBXL8, ANAPC5, TUBG2, MBD4, CDK13, PPIA, ORC2, USP7, FIP1L1, ELK4, CCDC70, ERC2-IT1, CHST11, COL7A1, MED8, EXOG, CDH3, BIRC5, OSGEP, BSCL2, SLC2A8, TAT, PANK3, AURKA, ADPGK,
HSPA8, CADPS, RNF141, GRM2, MAN1A2, GRM1, SMPD1, BTBD1, COPB2, EEF1D, CEP76, MPHOSPH9, MCPH1, PNMA1, VPS28, TATDN2, POF1B, LDLR, NUP85, CASP2, LOC282997, ZDHHC6, VARS1, PWP1, KIR3DX1,
FNBP4, MRTFB, TUBB, GLE1, CENPO, AFDN, PSMD3, TIMP1, RFC2, CETN1, PARP2, INTS3, PCM1, PRSS22, PMS2P3, LMAN1, ELAVL1, PLD2, TRA2B, GFPT1, TRAM1, FKSG49, LASP1, EI24, AKAP7,
TET3, HGFAC, PARP1, HMMR, KLK15, SEC61A2, GPR132, ADAM20, ERO1A, PRDX3, BDH2, ASPM, SNRPD3, DPP3, DONSON, HSP90B1, BRCA1, RND3, TCEA1, SOCS6, PHAF1, RPS15A, RTN4, MATN4, SNTB2,
GOLGA3, POFUT1, ADRA1D, CD1E, ACLY, ENOPH1, XPO1, RER1, SERINC3, GRM7, POLR2L, RFX7, ABCC8, RSRC1, RNF126P1, ELAC1, CACNA1E, SLC19A1, KIFC3, PCYT2, MLXIPL, UBE4A, CARD8, EVI5, POLR3F,
ARG1, FNDC3A, FHL2, CDK5RAP1, TRAPPC8, KLF3, RAD51, OXA1L, PRDX6, LRP1B, SMARCA2, YAF2, USP10, PGAM2, ENOX2, NR6A1, KIF2C, NRXN1, TDG, TXNRD1, SREK1, ROBO3, TM2D3, KDM5B, SMIM8
